Tubulin inhibitor 6_NCI-H596
Homo sapiens, Harmonizome dataset Tahoe Therapeutics Tahoe 100M Perturbation Atlas

Tubulin inhibitor 6 perturbation in NCI-H596 cell line (Tahoe Therapeutics)

Set type: drug perturbation
Association: gene-drug perturbation associations by differential expression of gene following drug perturbation
Measurement: gene expression by RNA-seq

Increased expression (46):
EGFR HSP90B1 GAPDH AKAP12 DSCAM MMAB LMO7 ACTG1 KRT18 HSP90AB1 MYO1E AHNAK FN1 AKAP13 KTN1 RPS3 IGF2 SQSTM1 PPP3CA RPS6 PTMA SERPINE1 GPBP1 HSP90AA1 PTK2
PABPC1 RPL35A SLTM USP34 ARFGEF1 CD44 FTL ITGA2 LDHA ELF2 SLC38A1 TAS2R14 MYO10 IMMP2L ASPH RPS8 SBF2 GBE1 RPS12 INHBA DCBLD2

Decreased expression (41):
TRIO, PDE10A, EXT1, CDH13, PSD3, EFNA5, IGFBP3, STC1, NALF1, HMGA2, PDE4D, CXCL8, VCL, RPS19, RPL23, ELL2, PRRC2C, MT2A, AGAP1, RBM39, ROBO2, MYO6, KDM2A, TPM4, PRKCA,
SPATS2L, ENO1, TPT1, RAI14, FNDC3B, GPRC5A, TMSB10, CD55, ITGB1, FLNB, TPM3, NDRG1, PLOD2, MYCBP2, VIM, ERO1A
